Gene list: MCF7 BARASERTIB 1ΜM 24H
Species: Homo sapiens
Database: Enrichr library Sciplex Drug Perturbation Signatures 2025
Set type: genes differentially expressed after treatment with a drug or compound
Resource: https://jaspar.elixir.no/

Up-regulated or higher (499):
FAM13B, ASTN2, PRKX, RPS15, UBL4A, CD59, BAG3, CTCF, PPP3CA, STRN3, GULP1, ARHGAP10, ZMAT3, VPS72, WNK1, SLC35H1, CTTN, COPA, LATS2, XPO5, AEBP2, RALGAPA1, RPL30, BCAS4, PTPRK,
KIF13A, UBAC2, SPRED2, TRIO, RHOBTB3, GAPDH, SMAP1, MDGA2, PRMT9, CUEDC1, ANXA2, SCCPDH, MICU2, FAM168A, OSBPL2, TOB1, SDK1, SCMH1, ALCAM, GSPT1, PHYKPL, TBC1D8, ZFR, SMURF1, TSC22D2,
GMDS, THSD4, EXT1, MVP, LTAP1, YWHAB, PPP2R5C, NSMCE2, AGAP3, DNAAF9, PHC3, METTL16, GPHN, EGLN3, KRT18, YTHDF3, GM2A, DCTN1, UBP1, RIC1, CUL2, GATAD2B, PSMA4, TM9SF3, MAP2K2,
TATDN1, ZC3H14, SNF8, AUTS2, GPC6, WDR59, CALCR, RBM14-RBM4, COL12A1, PSMD4, STARD13, SEC22C, FGF12, MGP, INHBA, KPNA4, STOX2, TPD52L1, AK1, RPLP1, GNAS, PLEKHA7, INPP4B, DNASE1, SEPTIN9,
DIP2A, FBXO22, RAB11FIP1, GTF2I, PKM, ZYX, YTHDF1, SNX29, SULF2, PRKAA1, PLEKHA6, DLG1, ELK4, MYO1D, RETREG3, JADE2, STAT3, ZNF804B, PFN1, FBXL5, RPS3, PUS7, SLC44A2, TMEM120B, LGALS3,
TRIM33, ZNF706, PHACTR2, CTPS2, ACTN4, LDAH, KIF1C, LOC112694756, ATF7IP2, TCF12, USF3, STAMBP, SDC4, RPS27, PCSK2, ATP2B4, PLOD2, PDZRN3, BCL2L1, RGS6, TMEM178B, SPATS2L, PLIN3, ACTN1, SMYD3,
COXFA4, CARM1, MALRD1, MIA2, P3H4, RPL37A, DECR1, SBF2, RIC8B, NEMF, OSGIN2, IP6K1, PHKB, ATXN2, DGKZ, CEMIP2, MYO16, HSPB1, CATSPERB, RILPL1, KDM4B, NUP210L, CYB561, MSI2, PPP1R12B,
ADIPOR2, ANXA4, CDR2, FMNL3, TRERF1, CARS2, S100A10, SEC24B, NFE2L2, MMADHC, RAB1A, MARK3, NINL, LGR4, UBE2G2, USP32, HERC4, LITAF, CHD9, TAMM41, ORAI2, MARVELD3, RPS9, RNF38, REST,
PTPRF, PCMT1, ZFP64, VHL, ASCC3, ELOB, CCND3, PI4KA, SERF2, MTFR1, ATRNL1, GHR, PIF1, ATOSA, MROH1, DTNA, EDC3, PPM1D, PLK2, LTA4H, ZNF654, IFRD1, CCZ1B, BICD1, MDM2,
R3HDM2, STIM2, EIF3H, DENND5B, CABLES1, PPDPF, LEO1, DMPK, ST3GAL1, HIPK2, MED13L, JUND, MZT2A, DDB2, SLCO3A1, KRTAP11-1, UBQLN1, CROT, IGSF1, RBMS1, PFKP, DCAF6, PIK3CA, DHDDS, UBE2N,
XPR1, CNKSR3, DCAF7, BMERB1, BTBD7, EPB41L5, KRT19, ACER2, TANK, NFIB, TENM3, SYTL2, TEX14, CHCHD3, DNAJC21, MRPS34, ABI2, BCKDHB, S100A11, SYT12, COP1, MGST1, RPS11, CEP128, RPS19,
GRHL2, SLC7A6, KMT5B, UBE3D, WDR44, MAML3, ATRX, MAPK14, KTN1, WDFY1, MRTFB, DFFA, GNA14, NF1, LTBP1, CPPED1, TUBA1B, PBX1, ITGB5, ATP6V0D1, SCAF11, LPIN1, RBM26, SERP1, PIGU,
RAD23B, ARPC5, ZBTB1, MPP2, SYNJ2BP, RPL32, ZNF609, SEC31A, GAN, UBE2K, COX5B, TPD52, RASEF, RPL13A, SUPT6H, NCOA3, UBAP2, BAZ2B, XXYLT1, CAPN8, PGCKA1, ARRDC1, SLC25A21, SESN1, GNGT1,
RHOD, PLXDC2, EPC1, TAOK1, ARHGAP12, ARPP19, CMBL, RHOC, FAM222B, SRPK2, FBXW4, RACK1, TACC3, CUX1, KCNK6, RPL28, ADARB1, SUCO, FTL, FAM107B, UBA52, LARP1B, REEP3, RPS8, MAP2K1,
PCDH9, TMEM63A, NINJ1, RPS16, KIAA1217, PLCXD3, HDLBP, GDF15, RPLP0, RBPJ, SPTAN1, ZMYM2, RABGAP1, UGDH, SMIM44, SLC35D4, MAGED1, DDHD1, LGALS12, ATP2A3, TMEM64, THRB, IKBIP, TRAPPC10, ALG3,
TET2, SMAD3, FTH1, LNX1, MAP3K1, WWP1, FIBP, GGA3, CNNM4, CBR4, APRT, PTGES2, DPP9, HM13, TBC1D5, IFT140, FRMD5, PCSK6, ARHGAP26, PUM1, ASCC1, RPS2, ZNF276, NPEPPS, SIPA1L3,
CCAR1, SETX, EPS15, RPL11, NHS, SPATS2, KLC1, ARHGAP35, DIP2B, RSL1D1, EXOC4, MAP3K3, CAMSAP2, ABTB2, UBTD2, BCAS3, NFAT5, ZNF91, PRNP, ADAM22, MAP3K9, ARL15, SPIRE1, TOM1L2, DLST,
CDPF1, CLU, MMAB, LAMC1, HADHA, ABL2, COX6C, CAMTA1, PSMC6, IST1, EEF1A2, GDI2, NBEA, ROBO1, TNFRSF10B, POLH, PRKCSH, AAK1, RPS23, RPL15, PRKCA, USP54, SAMHD1, PTOV1, TNFRSF12A,
ANKRD17, IGFBP5, COPB2, HIVEP2, ANKRD28, LRBA, TNFRSF11B, PALLD, ZNRF1, STK24, PAIP2, CCNL2, ARPC2, RAB3GAP1, RPS7, AFF1, KRT8, SETD2, SAMD12, SEC23IP, MZT2B, MCFD2, PURA, DDX3X, DNM2,
NPAS3, RALGAPB, SUSD6, BASP1, KITLG, ZFX, YY1, ORAI1, GREB1L, LMBR1, GPR137C, RPAP2, MACROD2, NHSL1, TRAPPC9, PCDH7, KIAA1191, SQSTM1, GPBP1, KIAA0513, VASP, MCC, TBL1XR1, MRPS23

Down-regulated or lower (500):
NMRAL1, HMGB2, SERPINH1, NUFIP2, CDC42BPB, LLGL2, MCU, VEZT, MTDH, ACTR2, NEDD4, SKIL, PIK3C2A, SPATA17, ASPM, SFXN2, CTSB, CMTM8, LAMP2, TXN2, STAU1, ANKRD11, BTBD9, ZKSCAN1, ARID1B,
DICER1, KDM5B, RNASE1, TMEM150C, RB1CC1, HOOK2, SEC23A, MMS19, WWOX, USP34, RPS18, NUP210, PBRM1, ADGRG6, MACROD1, ERGIC2, GTF3C4, LUC7L, TFF1, NUCKS1, TOP1, SLC35E1, EDEM3, OGA, NOP56,
AKAP13, EZH2, FOXK2, USP25, UBE4A, NOS1AP, SLX4IP, MICAL3, CD9, UBE4B, DCP2, ASH1L, AVL9, CALR, TANC2, ATP13A3, LARS1, H3-3B, PABPC1, TET3, ENOSF1, SERPINA2, SMC5, MYH10, NEBL,
EZR, DSG2, HSP90AA1, PTP4A2, CTBP2, TRIM37, TRIP11, SPTBN1, ERBB3, ITGB3BP, KIF20B, PITPNC1, HNRNPC, CLIP1, HSP90B1, CCDC170, ENO1, ARHGAP11B, S100A13, ZMYND8, SND1, ZZEF1, ICA1, PARP14, ANKFY1,
PDXK, CEP15, NOP53, CNOT4, NR2F2, PCBP3, TMTC2, CAMSAP1, MLXIP, CANX, CSTPP1, CDV3, IARS1, WWC1, ZNF638, AK8, SUPT16H, FAM168B, WRN, PARN, HSPA5, ACAD9, CSDE1, IGSF3, CLDN7,
EIF4G1, GALNT11, NAV2, ATP5F1B, ELP2, TLK2, P2RX4, SEL1L, ACSL3, SREBF1, TAF4, TFRC, CLSPN, SSR2, ATP1A4, XRCC5, WDR70, TCF25, MAP3K5, TMPO, ATF7IP, SON, UBR5, PRKRIP1, EIF2AK2,
FANCA, UBE2E2, TTC27, GIPC1, FOXP1, TCF7L2, CLSTN1, HMGN1, RCC1, EML4, MAN1A2, SPG21, HECTD1, FAM133B, PRR11, MYO6, DIAPH3, EVL, JMY, EMP2, PLEC, NRCAM, ADNP, BRIP1, BCL2L13,
MSH2, PARD3, BRCA2, SEC16A, MACF1, SFTPA2, MARCKS, CEP89, RNF168, ZBTB35, GOLGB1, PPM1H, KIAA0319L, ANAPC5, FUS, CCDC125, TTC39C, PAWR, ELAPOR1, IFI27, UBXN7, TXNIP, UBE2E1, MYO5C, SLC25A2,
IQGAP1, VKORC1L1, KAZN, GABPB2, DENND1B, VPS45, EEA1, TMBIM6, VMP1, PSMD5, TCERG1, NUP153, PRC1, ORC3, GSE1, SLC1A5, SLC30A5, ZNF292, ANP32B, CTNND2, SET, ESR1, HSF1, FZR1, STAT5B,
ARSD, MYOF, PHF14, RABEP1, RPRD2, URI1, FOXN3, SIRT1, MAGT1, VSIG10, TPBG, CHEK2, TLE1, MTSS1, CENPF, TNRC18, TPX2, NCOA2, ANKLE2, CDK17, SMCHD1, DARS1, CHD6, ISG15, ATMIN,
POTEF, YY1AP1, LARGE1, PA2G4, NPDC1, B4GALT1, HDGF, SLC38A10, NFX1, ACACA, PRPF3, ERBB4, AHNAK, THRAP3, TOP6BL, GATA3, LRIF1, KMT2A, ODF2, HEATR6, RBM39, TRA2A, POLR1A, LEPROT, DNAJC1,
CHLSN, GALC, SSR1, ZC3H18, LOC102724023, CUL5, ATAD2, PRRC2B, CBFA2T2, ZNF718, SLC38A1, CLDN3, RC3H2, RMND5B, SYNE2, UBTF, DAAM1, DYNC1H1, LRP1B, PRCC, PREX1, H2AJ, PRDX5, DIAPH2, METRNL,
TRPS1, HLCS, RHPN2, ATP9A, RAB30, EXOC6B, SIAH2, CPA6, GNAQ, TMEM131, BAZ2A, ZBTB37, RYBP, RICTOR, APOD, CEP350, TACSTD2, TOPBP1, SPPL2A, SPOP, MIDEAS, ADI1, ZRANB3, TMEM65, PCYOX1,
ARB2A, NFE2L1, BDP1, MARCHF6, TEAD1, HIF1A, ETF1, KDM2A, SLC4A10, CTNNA3, EIF4A3, PACS1, CYP20A1, RPL18, EXOC2, POLR2A, NUP160, PIEZO1, CSNK2A2, COBL, RPS6, PDS5B, CHD7, CFAP44, NRBP1,
SLC12A2, ZSWIM5, MAPKAPK2, LAMTOR1, NOTCH2, AGR2, SRRM2, TP53, EPRS1, CHD4, TOP2A, TUFM, BMP7, HNRNPU, SVIL, RCOR1, SIN3A, PRPF6, PRRC2A, BMPR2, IPO7, ITGB4, LNPEP, MYBL1, PPP2R5A,
VAV2, TPM4, SLC39A6, BRI3BP, ZNF83, SLC7A2, TPR, RPS6KA5, NUP98, CELSR2, DENR, ACTG1, PDCD11, ABHD2, SEC11A, PHIP, SPPL3, TNPO3, ZNF644, MARCHF1, ASS1, PBX3, FREM2, DGCR2, RFWD3,
FNBP4, TPM1, EIF2S1, OLA1, AREG, RBL1, USP1, TBC1D15, SEMA3C, AP3B1, KIF1B, GSR, PPP1R12A, CCDC47, NECTIN2, DHTKD1, TPM3, HACD3, IFI6, XBP1, R3HDM1, LDLR, ECE1, PTPRA, PTEN,
STAT1, ZBTB43, FUCA2, TRPM7, NMD3, KIAA1958, ADCY1, EXPH5, TASOR2, PRKDC, SP100, TPI1, DCAF4, PKIB, PACSIN2, RERE, GREB1, LARP1, USP7, PARD6B, SLC11A2, NT5C2, NCKAP5, EEF1D, SLC38A2,
GFPT1, PIK3R1, INSIG1, ITGAV, SKP1, MKLN1, PRRC2C, BRCC3, CALU, ASAP2, TTF2, USP9X, CCNF, NHLRC2, AGFG1, LRRC8B, BPTF, EIF4A1, S100A14, CREBBP, DNMBP, SLC24A3, NCAPG2, AMZ1, TMOD3,
KIDINS220, LGALS3BP, EIF4B, HACD2, JARID2, PTMA, TUBGCP2, ZFHX3, EHBP1, EMCN, SCD, UGGT1, CELSR1, OS9, MDM4, KAT6B, MKI67, LAPTM4A, NUP214, HLA-E, MGMT, RAI1, GFRA1, DSPP, NOP58
